PIAS1 KD human GSE44024 sample 160
Homo sapiens, Enrichr library Gene Perturbations from GEO

Study: GSE44024
Set type: genes differentially expressed after knockdown, knockout, mutation or overexpression of the named gene
Resource: http://www.ncbi.nlm.nih.gov/geo/

Up-regulated or higher (273):
ACTB, ACTG1, ACTN1, ADIPOR2, ADORA2B, ADRM1, AGR2, ALDH1A3, AMIGO2, ANOS1, ANXA2, ANXA5, AREG, ARHGAP29, ARHGDIB, ARPC5, ASPH, ATF4, ATP1A1, BANF1, BCL7C, BLOC1S5, CALM2, CAP1, CCDC92,
CCL20, CCT2, CCT5, CD44, CD59, CDC123, CDH11, CDK2AP1, CFL1, CKAP4, CLEC2B, CLSTN1, CMPK1, COL4A2, COL5A1, COL6A3, COLGALT2, COX6A1, CRISPLD2, CSF2, CSF3, CST1, CST2, CST4, CXCL1,
CXCL2, CXCL3, CXCL8, DDX10, DDX21, DDX5, DENR, DKK1, DSG2, DSP, DUSP5, DUSP6, DYNC1H1, EBI3, EEF1A1, EEF1A1P9, EEF1G, EIF3L, EIF4A1, EIF4A2, EIF4G1, EIF5, EIF6, EPAS1, EPHA2,
EREG, ERGIC2, F2RL1, F3, FADS1, FADS2, FAU, FDFT1, FERMT1, FN1, FSTL1, FTH1, FTH1P5, GABARAPL3, GANAB, GAPDH, GFPT2, GHITM, GJA1, GLRX, GNG12, GSDME, H2AC19, H2AC6, H2BC12,
H2BC12L, H3P6, HDAC1, HLA-A, HPCAL1, HSD17B10, HSD17B12, HSPA8, HSPD1, HYOU1, ICAM1, IDI1, IFNGR1, IFNGR2, IGFBP1, IGFBP3, IGFBP4, IL11, IL1A, IL1B, IL6, INHBA, INSIG1, ITGA2, ITGA5,
JAG1, KCTD12, KRT18, KRT81, KYNU, LAMB3, LAMC1, LAPTM5, LBR, LDHB, LDLR, LIPG, LPXN, MAPK1IP1L, MARCKS, MARCKSL1, MFAP2, MMP1, MSMO1, MT2A, NACA, NAP1L1, NDRG1, NDUFS5, NME1,
NPM1, NUCLEOLIN, ODC1, OSMR, P4HA2, PABPC3, PCBP1, PERP, PFKP, PFN2, PHB2, PHC2, PHLDA1, PHLDA2, PLAUR, PLOD2, PMAIP1, PMEPA1, PODXL, PPA1, PPIA, PPIF, PPP3CA, PPT1, PRDX1,
PRPF8, PRSS23, PSMA7, PSMB4, PSMB6, PSMC4, PSMD14, PSMD6, PSMD7, PTDSS1, PTGS2, PTMA, PTMAP5, PTPRK, PTX3, PXDN, PYGB, RAB13, RAB5IF, RAN, RAP1B, RPL12, RPL17, RPL19, RPL23A,
RPL27A, RPL3, RPL32, RPL39, RPL41, RPLP0, RPN2, RPS12, RPS15, RPS18, RPS19, RPS2, RPS23, RPS24, RTRAF, SAT1, SCG5, SEC61B, SERPINB2, SERPINE1, SERPINE2, SERPINH1, SET, SETP4, SGK1,
SH2B3, SINHCAF, SLC20A1, SLC25A3, SLC38A1, SLC38A2, SLIT2, SNAI2, SNRPF, SOD2, SOX9, SPANXB1, SPANXC, SPCS2P4, SRPRA, SSH1, STK24, STRAP, TARS1, TFPI2, TFRC, TGFBI, THBS1, TIMP1, TMEM109,
TMEM132A, TMX2, TNFRSF10B, TNPO1, TPBG, TPT1, TRIM8, TSC22D1, TSPAN8, TTC19, TUG1, UBB, UBC, UBE2S, UCHL3, UPP1, USP11, VCAM1, VEGFC, VIM, WASHC3, ZC3H11A, ZMPSTE24

Down-regulated or lower (327):
CST3 VAPA UBE2C LITAF DAD1 HLA-DMB UQCR10 GAS6 TM4SF1 SKAP2 ADSL NEDD8 CNOT7 PGRMC1 AP2M1 TIMP2 CDKN3 VEGFB HLA-E SRGN AP3S1 PDCD10 GPSM2 CDC25B CNBP
CYP1B1 VDAC1 HLA-DPB1 ABL1 SEPTIN9 B2M LSM3 ATP5PD UBE2A MCM2 SIK1 COX6B1 LY6E HAUS4 NDUFAF3 CTSA FAM114A1 PTENP1 MCM6 CTNNAL1 HLA-DRB1 TAF10 WBP2 GALNT7 LRIG1
PLS3 DDIT4 NPC2 EHF RPL36A PSME1 CAPG MORC4 CALM3 TSN HLA-DRA ADGRF5 THBD MXI1 REXO2 CIB1 RNH1 MXRA7 PCNA PLAT CST7 PYCR1 RPS27A ZFAND5 HLA-J
CCNB2 RARRES2 PKM HCP5 LAMTOR5 PRC1 AGPAT1 RPS9 HLA-F BAG6 MT1HL1 PTTG1 BACE2 RPL37 KRT19 TGFBR3 RASA1 STC1 CSNK2B RPL14 EPHX1 HLA-DPA1 PBK MRPL33 UBE2D3
RPL8 RABAC1 TALDO1 SERTAD2 S100A4 HMGA1 GSTM3 KLHDC2 FAM120A CERS2 AHCYL1 MB VAT1 ENO1 COX6C PSMD10 HLA-DMA GPX1 CSTB TK1 COX8A NONO BTN3A2 RPL38 HLA-C
H1-0 SLC25A5 TMSB10 ARF4 HLA-B ARPC1A ISG15 CTDNEP1 FOSL1 NEU1 TMEM123 COA3 IDH1 TMBIM6 MEA1 HLA-G SYNGR2 HILPDA GTF3A DARS1 RPL23 MT1H PRDX3 CEBPD AP1S1
CAVIN1 PPDPF VDAC2 HNRNPK NDUFV1 SAE1 BIRC2 MELK HLA-DRB5 PGAM1 FUT8 NUCB2 SRP14 GPX4 IFITM2 CD9 NRAS NDUFS3 TOMM6 DLD KIF4A CD99 SUMO4 TUBB COX7B
CSF1 CLIC1 DDAH1 TNKS2 DEK CAV2 APH1A AURKA PTTG1IP ECI2 RBM39 DDAH2 SLC2A4RG GABARAP NIPSNAP1 CCNA2 CUTA TPX2 UBL5 SLC30A1 GPX3 TUBB4B TMA7 EIF4A3 SSR4
HSD17B11 ECHDC3 RRM2 HGS VPS26A SDCBP IARS2 HACD1 CNOT8 CCNB1 BNIP3 RPL36 SLC43A3 CCN1 JUNB MATN2 TSPO PFN1 PPP1R11 LCN2 MAGED1 FOSL2 DLGAP5 HEXB P4HB
GNB2 CD2AP VPS28 ACAT1 SH3BGRL CREG1 FHL1 PRDX4 IARS1 GSTP1 LGALS3BP LRRC61 TKT POLR2L RTL8C PSMB9 SNRPC TUBB3 REPIN1 RPL13 NELFE TGM2 LOC440434 PLAU DCTN3
TXNRD1 UGCG ERO1A HSPB1 GNG5 NOX5 AKR1B1 GNPDA1 RHOC RAD21 LAMP2 ID1 POLE3 SSNA1 PLAC8 APP KPNA2 RPS14P3 KIF20A ATP5PB NDUFA1 TNFRSF21 HMGN4 NNMT MRPS7
MAPK3 CDA MIF HSPA5 CTSD NFIL3 HCFC1R1 CORO1C PLP2 PSRC1 SH3BGRL3 UQCRQ RBPJ UBE2Z TRIP10 RPL35 UQCR11 FUCA1 UXT MPC2 CKS2 IER3 CD74 SH3GLB1 LOX
PLAAT4 MCM3 PTPRO PSMB8 CKS1B HLA-DRB4 MGST3 RPS21 MTHFD1 CDK1 BCAP31 ATP5MF RPL34 ARL5A ANXA1 PLK2 BMP4 SUMO3 CASK HIGD2A TAGLN2 LGALS1 S100A2 NFKBIA EIF3CL
H1-10 PTP4A1
